Gene set: CPC008 A375 6H-BRD-K14609189-10.0
Species: Homo sapiens
Database: Enrichr library LINCS L1000 Chem Pert
Set type: genes differentially expressed after treatment with a drug or compound
Resource: https://clue.io/

Up-regulated or higher (20):
AFF1, ART3, ARTN, CEP68, CLU, ENSA, GFPT1, HUNK, HUS1, ITGBL1, KIF1C, KRAS, MIA2, MYCBP2, NPM1, OTUB1, TAF4, TCF20, UBR7, ZNF33B

Down-regulated or lower (19):
LHX2, PODXL, DPY19L2P2, NPEPL1, PKLR, RREB1, SOX11, REEP4, RPL18, CLDN7, RFPL2, CARMIL1, KNG1, APOOL, AQP1, KNOP1, PLXNA1, RPA1, SPINK2
